Organism: Homo sapiens
Source: Enrichr library LINCS L1000 Chem Pert
Set type: genes differentially expressed after treatment with a drug or compound
Resource: https://clue.io/

Up-regulated or higher (29):
- ACTB (actin beta)
- ADCY3 (adenylate cyclase 3)
- AK2 (adenylate kinase 2)
- APOC4 (apolipoprotein C4)
- ASGR2 (asialoglycoprotein receptor 2)
- BTG3 (BTG anti-proliferation factor 3)
- CACNG5 (calcium voltage-gated channel auxiliary subunit gamma 5)
- CAPN1 (calpain 1)
- CAPN10 (calpain 10)
- CCNA2 (cyclin A2)
- CDC45 (cell division cycle 45)
- CHMP1B (charged multivesicular body protein 1B)
- CLEC4A (C-type lectin domain family 4 member A)
- COMT (catechol-O-methyltransferase)
- CTRB2 (chymotrypsinogen B2)
- CYP2R1 (cytochrome P450 family 2 subfamily R member 1)
- DNAH6 (dynein axonemal heavy chain 6)
- DUSP22 (dual specificity phosphatase 22)
- EBP (EBP cholestenol delta-isomerase)
- ERLIN1 (ER lipid raft associated 1)
- FLT1 (fms related receptor tyrosine kinase 1)
- MRPL12 (mitochondrial ribosomal protein L12)
- PKP3 (plakophilin 3)
- PPIA (peptidylprolyl isomerase A)
- RAP1GAP (RAP1 GTPase activating protein)
- SPAG7 (sperm associated antigen 7)
- STK10 (serine/threonine kinase 10)
- VAV3 (vav guanine nucleotide exchange factor 3)
- ZWILCH (zwilch kinetochore protein)

Down-regulated or lower (29):
- PSMG1 (proteasome assembly chaperone 1)
- SH3BP5 (SH3 domain binding protein 5)
- AURKA (aurora kinase A)
- TCERG1 (transcription elongation regulator 1)
- HUS1 (HUS1 checkpoint clamp component)
- NPC1 (NPC intracellular cholesterol transporter 1)
- IMPG1 (interphotoreceptor matrix proteoglycan 1)
- HUNK (hormonally up-regulated Neu-associated kinase)
- ATP2B2 (ATPase plasma membrane Ca2+ transporting 2)
- HAVCR1 (hepatitis A virus cellular receptor 1)
- GNA11 (G protein subunit alpha 11)
- KNL1 (kinetochore scaffold 1)
- LPGAT1 (lysophosphatidylglycerol acyltransferase 1)
- EED (embryonic ectoderm development)
- DBP (D-box binding PAR bZIP transcription factor)
- DTNA (dystrobrevin alpha)
- PRR16 (proline rich 16)
- BTD (biotinidase)
- ATP6V1D (ATPase H+ transporting V1 subunit D)
- PARM1 (prostate androgen-regulated mucin-like protein 1)
- ALDH3A2 (aldehyde dehydrogenase 3 family member A2)
- PRPF18 (pre-mRNA processing factor 18)
- KCNA2 (potassium voltage-gated channel subfamily A member 2)
- DPP6 (dipeptidyl peptidase like 6)
- PRKCI (protein kinase C iota)
- KARS1 (lysyl-tRNA synthetase 1)
- CEP290 (centrosomal protein 290)
- TNIP1 (TNFAIP3 interacting protein 1)
- LGR4 (leucine rich repeat containing G protein-coupled receptor 4)

Set: CPC004 HT29 6H-wortmannin-10.0
